Organism: Homo sapiens
Source: Harmonizome dataset CM4AI KOLF21J CRISPRi Gene Perturbation Atlas
Set type: gene perturbation
Association: gene-gene perturbation associations by differential expression of gene A following perturbation of gene B
Measurement: gene expression by RNA-seq

Increased expression (224):
FABP9, DNASE1L3, GLYAT, CLEC19A, OSR2, SH2D6, TMEM191B, LRRC53, DSG3, NXPH3, PRELP, COL19A1, NTRK1, TSSK6, CST11, RHOXF2B, CARD18, CTRC, OR52A5, CCL3L3, TNFSF18, TNFSF10, MYO1G, CPLX1, ZAP70,
OR4D9, CHRNB2, TNFSF4, RTP4, SPAG6, ATOH1, OR51T1, SPINT3, SLC39A4, FAM221B, HAS1, NEUROG3, ADAT3, GPR101, HBM, LILRA2, P2RY8, SPATA31G1, STING1, GBP1, GBP3, CD300LF, RHCG, SPRR2A, ABCC11,
IQCF1, MINAR2, AJM1, SPMAP1, SPMIP11, LY6S, THSD8, NOTCH2NLB, ODAPH, JAML, KASH5, IFIT1B, PROC, MIOX, GOLGA6L4, AGT, IRF5, CCDC13, ARL5C, DMP1, TAS2R31, FPR1, CBLN3, CXCL16, FOXC2,
PRDM7, SOAT2, GDF9, CDKN2C, C1QL2, TACSTD2, SIM2, GUCA1B, SLC6A12, KCNV1, PCDHGB1, CRYBA1, GP1BA, ZC3H12D, RASL11A, PRSS38, OR13A1, PRH2, LHX2, RGS8, NUTM2F, LYPD5, SOWAHA, MR1, ENTPD2,
LAIR1, TBC1D10C, C2CD4D, CRYBB3, C11orf91, KLHL1, FOXE1, DHH, RGCC, HRCT1, EXTL1, THBD, PATE2, FGF6, GPR149, KCNA2, LPA, KIF19, DCST1, MNX1, SOX30, PITX2, SLC17A3, ABRA, VMO1,
GCNT3, LRRC15, HOXB3, LOC128125816, RIBC1, AMDHD1, RBBP8NL, CSF1R, CIB4, ZBED6, TMEM86A, CAPSL, FGF16, CCDC158, PARP10, SLC9A2, GOLGA6L7, SON, EFCAB6, TMEM191C, HID1, ZNF436, MSANTD3, AGRN, PPP4R3B,
DTX4, BBS1, CCM2L, BORA, PLCH1, GABARAP, SHISAL1, GGCX, SUMF2, MUC1, TRPC6, LEKR1, ADCY4, NT5E, MUSK, KLB, CFAP119, BUD23, ELAPOR2, NPAS2, RAPGEF6, ARRDC4, ATP8B2, ALG14, AZIN1,
GBA3, NSG2, POM121, TPST1, YIPF4, SSH1, TMEM161A, CCDC69, SH3YL1, MRPL2, MYO6, THAP8, LNX2, OARD1, TRIM52, PEX6, LARGE2, GMPS, PRELID3A, ARHGAP28, EDC3, SMARCA4, GCNT4, GSPT2, TXN2,
HYDIN, NAA40, OLFML2A, FICD, PIK3CD, SYNGAP1, ARHGEF2, ITPRIP, GPC6, NPFFR2, ELP2, TMSB15C, CCDC110, HAP1, MYT1, LAMA1, ZC3H14, BBS4, ODAD2, GALK2, GSTO2, SERPINB6, YBX2, TBC1D5

Decreased expression (121):
- HK1 (hexokinase 1)
- ARHGEF38 (Rho guanine nucleotide exchange factor 38)
- DOLK (dolichol kinase)
- NBPF10 (NBPF member 10)
- TIE1 (tyrosine kinase with immunoglobulin like and EGF like domains 1)
- PCDHB13 (protocadherin beta 13)
- CYP2C18 (cytochrome P450 family 2 subfamily C member 18)
- IQCC (IQ motif containing C)
- PCDHGB2 (protocadherin gamma subfamily B, 2)
- MEOX2 (mesenchyme homeobox 2)
- TMEM132E (transmembrane protein 132E)
- PTK6 (protein tyrosine kinase 6)
- AMBP (alpha-1-microglobulin/bikunin precursor)
- C7orf57 (chromosome 7 open reading frame 57)
- TMEM121 (transmembrane protein 121)
- BLNK (B cell linker)
- GNG8 (G protein subunit gamma 8)
- CSPG4 (chondroitin sulfate proteoglycan 4)
- SLC24A5 (solute carrier family 24 member 5)
- MICAL2 (microtubule associated monooxygenase, calponin and LIM domain containing 2)
- LKAAEAR1 (LKAAEAR motif containing 1)
- HLF (HLF transcription factor, PAR bZIP family member)
- BIN2 (bridging integrator 2)
- PRSS27 (serine protease 27)
- TEX101 (testis expressed 101)
- RXFP1 (relaxin family peptide receptor 1)
- FOSL2 (FOS like 2, AP-1 transcription factor subunit)
- CD38 (CD38 molecule)
- PXDC1 (PX domain containing 1)
- CFAP52 (cilia and flagella associated protein 52)
- VN1R1 (vomeronasal 1 receptor 1)
- TUBA4B (tubulin alpha 4b)
- SLC31A2 (solute carrier family 31 member 2)
- GTF2A1L (general transcription factor IIA subunit 1 like)
- RIPPLY2 (ripply transcriptional repressor 2)
- TF (transferrin)
- PEBP4 (phosphatidylethanolamine binding protein 4)
- PDCD1LG2 (programmed cell death 1 ligand 2)
- TMEM238L (transmembrane protein 238 like)
- NOX3 (NADPH oxidase 3)
- TCAP (titin-cap)
- TNR (tenascin R)
- CTNS (cystinosin, lysosomal cystine transporter)
- ZNF107 (zinc finger protein 107)
- SIAE (sialic acid acetylesterase)
- AP2S1 (adaptor related protein complex 2 subunit sigma 1)
- MRAP (melanocortin 2 receptor accessory protein)
- SOCS7 (suppressor of cytokine signaling 7)
- TP53I11 (tumor protein p53 inducible protein 11)
- PLAC8L1 (PLAC8 like 1)
- TFB1M (transcription factor B1, mitochondrial)
- CKMT1A (creatine kinase, mitochondrial 1A)
- ZFHX3 (zinc finger homeobox 3)
- APOBEC3C (apolipoprotein B mRNA editing enzyme catalytic subunit 3C)
- ACHE (acetylcholinesterase (Yt blood group))
- OSTC (oligosaccharyltransferase complex non-catalytic subunit)
- NEBL (nebulette)
- DPYSL2 (dihydropyrimidinase like 2)
- IGF1 (insulin like growth factor 1)
- RBX1 (ring-box 1)
- ZNF587 (zinc finger protein 587)
- TUBA1C (tubulin alpha 1c)
- TGFB1I1 (transforming growth factor beta 1 induced transcript 1)
- UBTD2 (ubiquitin domain containing 2)
- FBP1 (fructose-bisphosphatase 1)
- MISP3 (MISP family member 3)
- VPS9D1 (VPS9 domain containing 1)
- PDK1 (pyruvate dehydrogenase kinase 1)
- CEP350 (centrosomal protein 350)
- ACRBP (acrosin binding protein)
- ITLN2 (intelectin 2)
- MEI1 (meiotic double-stranded break formation protein 1)
- PATL2 (PAT1 homolog 2)
- EOGT (EGF domain specific O-linked N-acetylglucosamine transferase)
- NOMO1 (NODAL modulator 1)
- UBC (ubiquitin C)
- SP140 (SP140 nuclear body protein)
- CKMT2 (creatine kinase, mitochondrial 2)
- EXT1 (exostosin glycosyltransferase 1)
- CD82 (CD82 molecule)
- PSMB1 (proteasome 20S subunit beta 1)
- CFAP61 (cilia and flagella associated protein 61)
- COL5A2 (collagen type V alpha 2 chain)
- TBKBP1 (TBK1 binding protein 1)
- RWDD1 (RWD domain containing 1)
- FBXL18 (F-box and leucine rich repeat protein 18)
- PNMA8B (PNMA family member 8B)
- TFPI2 (tissue factor pathway inhibitor 2)
- KIDINS220 (kinase D interacting substrate 220)
- ATXN7L1 (ataxin 7 like 1)
- TCF3 (transcription factor 3)
- HNRNPU (heterogeneous nuclear ribonucleoprotein U)
- ZNF584 (zinc finger protein 584)
- PRKACB (protein kinase cAMP-activated catalytic subunit beta)
- TARBP1 (tRNA guanosine 2 -O-methyltransferase TARBP1)
- CENPH (centromere protein H)
- VANGL2 (VANGL planar cell polarity protein 2)
- GPX4 (glutathione peroxidase 4)
- ACTA1 (actin alpha 1, skeletal muscle)
- MFAP4 (microfibril associated protein 4)
- PPWD1 (peptidylprolyl isomerase domain and WD repeat containing 1)
- SCG5 (secretogranin V)
- DHFR (dihydrofolate reductase)
- C1D (C1D nuclear receptor corepressor)
- GNL2 (G protein nucleolar 2)
- TNK2 (tyrosine kinase non receptor 2)
- POP1 (POP1 ribonuclease P/MRP subunit)
- CEP68 (centrosomal protein 68)
- CBS (cystathionine beta-synthase)
- GRTP1 (growth hormone regulated TBC protein 1)
- DLL3 (delta like canonical Notch ligand 3)
- PRKN (parkin RBR E3 ubiquitin protein ligase)
- GAL3ST1 (galactose-3-O-sulfotransferase 1)
- C2orf15 (chromosome 2 open reading frame 15)
- RRAGC (Ras related GTP binding C)
- CENPN (centromere protein N)
- SLC9B1 (solute carrier family 9 member B1)
- SEMA5B (semaphorin 5B)
- PRRC2A (proline rich coiled-coil 2A)
- TMEM126B (transmembrane protein 126B)
- DNAJB5 (DnaJ heat shock protein family (Hsp40) member B5)

Gene list: USP9X
ubiquitin specific peptidase 9, X-linked. This gene is a member of the peptidase C19 family and encodes a protein that is similar to ubiquitin-specific proteases. Though this gene is located on the X chromosome, it escapes X-inactivation. Mutations in this gene have been associated with Turner syndrome. Alternate transcriptional splice variants, encoding different isoforms, have been characterized. [provided by RefSeq, Jul 2008] (NCBI Entrez Gene Database, 8239)
